Gene list: Tissue-Derived Umbilical Dextran Sodium-Induced GSE136397 1
Species: Mus musculus
Database: Enrichr library RNAseq Automatic GEO Signatures Mouse
Study: GSE136397
Set type: genes differentially expressed between conditions of a GEO RNA-seq study

Up-regulated or higher (250):
Rab43, Bcas1, Grb7, Scamp5, Pgap4, Mmp15, Fer1l6, Bcl2l11, Ino80b, Dnajb12, Cdkn2b, Cyp4f14, Eps8l2, Socs2, Zfp820, Cdhr2, Sgpl1, Trpm4, Apoc2, Kdr, Aplp1, Ece1, Grik3, Apob, 1700010I14Rik,
Zfp217, Myh14, Fam177a2, Slc25a40, Ptprr, Sult1d1, Gvin2, Ddx60, Pld1, Phospho1, Ggact, Fam117b, Gab1, Crebrf, Slc22a23, Cdhr5, Gm6136, Clmn, Cyp4f13, Ces2e, Mia2, Lrp1, H2-T23, Mafb, Gm9719,
Fgfr2, Erbb3, Bnip5, Ywhaq-ps3, Trim5, Polg2, H2-Q2, Bkgd, Ift88, H2-T7, Lzts2, Slco2a1, Plekhg6, Cables1, Adra2a, Papss2, Gm21811, Cdh5, Adgrl3, P2rx7, Gm10123, Slc9a2, A1cf, Gm29094, Mettl27,
Sp9, Erbin, Itpka, Fzd5, Vsig10, Gm14292, Prr12, Calcoco1, Dll4, Mxi1, Gm13232, Rbl1, Pdk4, Btnl1, Gm15383, Jcad, Espn, Cul9, Gabarapl1, Ccdc88c, Clec2h, Lrrc66, Pck1, Ugdh, Fryl,
Adamdec1, Ttll10, Gm7367, Galnt14, Hoxa13, Dclk3, Arhgap20, Nub1, Gnal, Rgs17, Chmp1b, Aldh3b1, 4833420G17Rik, Ctdsp2, Trp53inp1, Abhd2, Gpt, Sox6, Pi4k2b, Atoh1, Gm6419, Mov10, Nherf1, Nav3, Fbxo25,
Kcnq2, Rab27b, Abhd12, Dennd2b, Aatk, Gabbr1, Dlx6, Btnl6, Erbb2, Elovl6, Bcl9, Trim12c, Abcb1a, Fbxl20, Hsd3b3, Mgam2-ps, Vldlr, Gvin-ps5, Ociad2, Gucd1, Cirsr, Mertk, Hmgcs2, Dio1, Tsku,
Tmem59, Ptgs1, Adtrp, Fmo5, Aqp8, Mthfr, Ppfia3, Camk2n1, Lysmd1, Ccdc68, Nuak2, Gigyf1, Hepacam2, Numa1, Baz2b, Gucy1b1, Bmp3, Cnksr3, Mep1a, Ces2c, Gm9353, Hsd17b11, Muc3a, Ptpre, Unc5b,
Ldhb, Chmp4c, Bid, Ypel2, Dpep1, Acacb, Tmem171, Mier1, Pde7b, Pakap, Rfk, Cited2, Foxo3, Slc16a9, H4c16, H1f2, Btnl4, Gm15032, Cacna1e, Plvap, B4galnt2, Lama3, Nlrp6, Prr15l, Pcdh20,
Zfp85, Slc8a1, Neurl1b, Cpt1a, Helb, Hunk, Bgn, Cyp2c55, Rab9, Kctd18, Rpl14-ps1, Zbtb4, Plekhg1, Gm6807, Capn5, Sectm1b, Septin5, Stxbp1, Myo7b, Rnf152, H2-K2, Tmt1b, Ulk1, Vdr, Tcea3,
Atg9a, Slc4a2, Adgrl4, Csta2, Mark4, Zfyve1, 2900026A02Rik, Clec14a, Rap1gap, H2-K1, Garem1, Ces2a, Lhfpl2, Mcf2l, Zrsr2-ps1, Gtpbp2, Acox1, Kbtbd11, Pheta1, GM17305, 2810459M11Rik, Mep1b, Nedd9, Zfp949, Rsf1

Down-regulated or lower (250):
Cd19, Mctp2, Ccdc71l, Ostc, Cd22, Wsb2, C3, Rps2, Anxa2, Rel, Krt36, Ppia, Fbxl14, Tln2, Lax1, Slc35a4, Rbm4, Plac9, Ccr6, GM43738, Lep, Manf, Plscr1, Cyp51, Nab1,
Rab5if, Vsig1, Dnah14, Cd69, Map3k6, Arhgap4, Sertad1, Amd1, Gda, Idi1, Uchl3, Gsdmc2, Eif4a1, Plpp2, Mindy3, Noc3l, Prr13, Hnrnpab, Nifk, Mak16, Ccdc87, Sfpq, Ubqln1, Krt84, Ccl19,
Jmjd6, Mfge8, Fcrl1, Esf1, Psme3, Gk, Nmd3, Anxa8, Zdhhc13, Mmgt1, Rpl41, Rps13-ps1, Bcl3, Plin4, Plaa, Dnajc2, Flvcr1, Eif6, Cep83, Dnajb1, Exoc6b, Elavl1, Gatm, Urb1, Nhp2,
Pmp22, Blnk, Gsdmcl2, Epha2, Xrcc5, Met, Tnip3, Nt5c1a, Plin1, Cep43, Ywhab, 1700024J04Rik, Shb, Serpinb5, Gm15899, Fcmr, Nme1, Anxa7, Gm15459, Pax5, Farsb, Tuba4a, S100a10, Slc35c1, Fam124a,
Smim15, Ldlr, Ankrd22, Rab32, Rnh1, Syt12, P2ry10, Arhgef10l, Nop58, Rpl27-ps3, Hspa4l, Dnajc15, Cpne2, Chordc1, Prrc1, Mettl3, Cask, Ms4a1, Abce1, Lbp, Amd-ps3, Cdc42se2, H2az1, Ighm, Vdac2,
Wdfy4, Pik3ap1, Isyna1, Ttc39a, Mlx, Ran, Pdcd6, Rrn3, Sfn, Clu, Fgfbp1, Xbp1, Larp4, Rpl36a, Chchd4, Syt8, Ptbp1, Dmp1, Hs3st1, Sarnp, Map4k1, Cmtr2, Kcne3, Rpl38, Trf,
Tlr4, Slitrk2, Ca3, S100a14, Piga, Tuba1c, Ebna1bp2, Dusp7, Eif3g, Tifa, Cd14, Dnaja3, Psmd12, Cfd, Gfm1, Gm4149, Ippk, Hmgcr, Usp10, S100a16, Gprc5a, Cd79b, Hnrnpa3, Hspa8, Ccnl1,
Rbm19, Slpi, Ppa1, Anxa1, Gm10175, C2cd4a, Msmo1, Hmbs, Gm16477, Eme1, Urah, Ppp1r14b, Hspe1, Taf13, Actg-ps1, Card14, Hif1a, Fasn, Tfg, Rbm14, Tcp1, Pla2g2a, Sqle, Usp14, Chst4,
Sigmar1, Dars1, Timm8b, Bfsp1, Gvin4, Snrnp40, Prps1, Cxcr5, Pycr2, Nme2, Cbfb, Trex1, Fdps, Psmb4, Heatr1, Cr2, Hacd2, Plek2, Srsf7, Gm11472, Hspa9, Heatr3, Gadd45gip1, Spry4, Itga6,
Tra2b, Pla2g5, Actg1, Tubb4b, Retn, Cnbp, Ascl1, Eif4e, Gpd1, Srsf6, Il4i1, Tm2d2, Hyou1, Plrg1, Psmb3, Hspa5, Fosl1, Gale, Timm23, Cox5a, Srsf2, Etf1, Gm5424, Adipoq, Gsr
